Organism: Homo sapiens
Source: CM4AI KOLF21J CRISPRi Gene Perturbation Atlas, Harmonizome

Up-regulated genes (216):
ACBD6, ACKR1, ACRBP, ADAP1, ADRA1A, AJM1, AKR7A3, ALDH1A2, ANKFN1, ANKS4B, APOB, ARHGAP15, ARHGEF15, ARHGEF18, ASAP2, ASTL, ATAD1, AZGP1, B4GALNT1, BEST3, BHMT2, BRIX1, BTG2, C10orf90, C3AR1,
C9orf152, CARNS1, CCDC120, CCDC181, CCR9, CD34, CD38, CDK20, CELF2, CEP170B, CFHR5, CHRM4, CHRNG, CLCNKB, CNTF, COL1A2, COPZ2, CRHR2, CRYAB, CRYGN, CTXND2, CYP3A7, DAW1, DFFB, DNAJB7,
DNASE2, DNMT3L, DOK4, DUS2, EXOC1L, EXOC3L4, FABP5, FADS6, FAM135B, FAM229A, FATE1, FBXL19, FBXO15, FMO2, FUT2, GCSAM, GFRA3, GNG13, GOLGA6C, GPHRA, GPR17, GPR37L1, GPR6, GPRC5A, GREM2,
GTPBP1, H3-5, HAS1, HHIPL2, HIC1, HMGCLL1, HNRNPA2B1, HPR, HSD3B7, IFRD1, IL1R1, IL2RB, IZUMO1, JMJD6, KCNA7, KCNC4, KCNJ9, KDM4D, KLHL4, KLHL6, KRTAP13-4, LOC124906010, LPO, LRRC25, LRRC46,
LST1, MAGED4, METAP1, METTL25B, MNX1, MORN5, MYO1G, NAT2, NEK7, NEUROD1, NKAIN4, NLRP8, NOXRED1, NPIPA5, NPIPA8, NT5C1B, NXPH4, NYX, OAS2, OCM, OR2AG1, OR2B6, OSTN, P2RY11, P2RY2,
P2RY6, PCDHB12, PCDHB8, PCDHGB1, PDE6G, PDZD9, PF4, PLA2G4A, PLBD2, PLCD1, PLCD4, PLPP4, PMIS2, PNMA8B, POLD3, PPM1G, PPP1R3A, PRDM12, PRR14L, PRR22, PRRT1B, PTGER1, PTGS1, PVRIG, PXDC1,
RAG2, RALGPS1, RBMXL3, RGPD5, RNF24, RPL3L, RSPH10B2, RSPO3, S100A2, S100A4, SANBR, SLC12A4, SLC16A6, SLC22A25, SLC26A7, SLC6A2, SMLR1, SNX33, SPAG6, SPATA31A6, SPINK14, SPINT4, SPOCD1, SPOCK2, SPRYD3,
SSBP3, STAP1, STX7, SULT2A1, SYCP2, SYNC, SYNGR4, TAS2R41, TCIM, TEKT2, TFCP2L1, TLR6, TMA7B, TMEM132D, TMEM187, TMEM219, TMEM259, TMEM45B, TNNI3K, TOGARAM1, TPD52, TPPP3, TRPM1, TYW3, UBXN11,
UGT2B17, USP47, VASP, VSIG10L2, VWF, WDR20, WNK4, WNT5A, ZNF101, ZNF467, ZNF503, ZNF578, ZNF593OS, ZNF66, ZNF701, ZSWIM4

Silenced gene: NRBF2
